Organism: Homo sapiens
Source: Enrichr library L1000 Kinase and GPCR Perturbations
Set type: genes differentially expressed after knockdown, knockout, mutation or overexpression of the named gene
Resource: https://clue.io/

Up-regulated or higher (300):
THAP4 EXPH5 ADAM22 URGCP ARID1A RPS3A ICE1 PSG11 PRDM10 PRKACG TNKS SCIN TRIM62 PDCD6 SAFB ETFDH APBA1 KPNA6 PDZD7 NR4A1 AQP6 ROCK1 KMT2D IFT27 MYBBP1A
CALM1 MASP2 TFDP1 PCSK7 FARP2 CYB561 HLA-DRB6 CTDSPL KDM4C ZNF79 CCDC40 CAPN10 OSTF1 TBC1D2B PRDM9 PPIL2 CHRNA4 RECK LOC284244 ANKS1B REEP2 MTF1 RBFA CYLC1 DOP1B
OSBPL7 NUP50 KIF2A AP4M1 BSDC1 CEP164 ANGEL1 KBTBD4 ZNF142 PCNX2 MCF2 IRAK4 SLTM GPR75 RALGPS1 CEACAM6 MSL2 CREBL2 RPS3 ZBTB14 ABR CNKSR1 ZNF460 DLX6 CROCC
TCF20 XPNPEP1 PIDD1 DNAH6 GPR50 SLC24A1 TOR1B EPHA5 LILRA1 HCFC1 CUL2 BBS9 BAZ2B WRAP53 FUBP1 PTPN21 HNF1A KRTAP5-9 S1PR2 ADARB2 GRM8 OVOL1 TBC1D12 ZFTRAF1 MON2
GATB CNOT3 TBC1D29P DEF6 SCAND2P CXXC1 PPARA SEMA4G CTIF TRIM48 SYK CLCN2 CCL23 ACVR1B MTUS2 SAMD14 EMILIN2 SNX1 HLA-DRB4 CFAP70 POM121L2 MBD1 PAX7 RFC1 TP53TG5
IBA57 PRCC ZP2 GPATCH8 RPGRIP1 HCN2 DNAH2 NAV3 PRSS53 APC2 CCHCR1 SIRT2 JAK3 CRLF2 PRR34 ING2 EFCAB14 USP21 EDC4 EP400 SGSM3 WDTC1 IZUMO4 TTLL1 GRIN2C
APOBEC3F FBXO22 TRIP11 FAM120C CEP250 P2RX2 TRPC3 RSBN1 MTNR1B FGFR2 NPFF SNX15 RAB6A CBFA2T2 ZCCHC14 ZNF518A MTHFR SPECC1L PRRC2B ARFIP1 BTG4 LENEP RPP38 FRS3 TBX2
DNAH3 CDC5L TNFRSF25 KCNJ9 OXT LYPLA2 MLXIP KDM8 KLF17P1 RABEP2 URB1 TMEM120B NIPAL3 RNF8 APAF1 NKX2-8 ENOX2 ZIC4 GON4L INPP5B ADAMTS13 OR7A17 ZNF75D PLEKHA8P1 CYP19A1
SERPINA3 SEMA6B EFNA4 ATG10 FOXP3 NOD1 MTMR3 RPL3 LARP4B DIAPH2 EXOC7 HERC3 STK25 FGF22 CPSF1 OPA1 CDK20 RPAIN P4HA2 CCDC85C RNF38 ICA1 AGGF1 KLHL36 RHO
OVOL2 CRYGC BAZ2A DOCK5 ANKZF1 QPCTL ANKRD26 TBC1D22A PRMT2 PUS7L ABCA2 MSH6 ATXN7L1 ZNF692 C5 KIF5C TNR CEP131 SLC18A3 IGHG1 NCOR2 GDAP2 PCDHGA11 LY6G5C TBX10
SLC5A12 PRPF18 SMARCAL1 PAK4 ELP6 GPX5 CCN2 ARAF GRTP1 CPLANE2 TMLHE GTPBP3 SUV39H1 PRDM16 TNNT2 PRR14 RXRB FBXW10B ELAC1 B3GALT5 MMS19 KIF25 SNPH ZNF133 USP29
ALDOC UPK2 RUSC2 MGAT5 ZZEF1 H2AX FETUB ECEL1 C14ORF56 ABCA5 AVPR1B LYPLA2P1 CHRNE PDE1C MIIP TOB2 VPS13D RNF170 HYDIN PPP1R7 TBCD S100A5 MSRA RPS6KA6 ST6GALNAC2

Down-regulated or lower (300):
AARS1, ABCB11, ABI2, ACTR5, ADPRH, AMN, ANAPC13, APBB3, ARIH2, ASB7, ASMT, ATF7IP, ATP6V0A2, BLVRA, BLZF1, BRCA2, BRIX1, C1orf159, CASP2, CASP8, CCDC59, CCDC82, CCL25, CCN1, CCT8,
CEP135, CHML, CHRD, CLCN5, CLSTN3, CNGB3, COBLL1, CPLX2, CREBBP, CRYBA4, CSF1, CSNK1A1, CSPG4, CSTF1, CXCR3, CYRIB, DAGLA, DCT, DDI2, DDX19A, DDX28, DDX47, DHRS7B, DLEU2, DOT1L,
DPH5, DRD3, DRD4, DSCC1, DUS4L, DYRK1A, E2F6, EGOT, EHMT1, EIF3J, EIF5A2, EMC3, EMX1, EPO, ERICH1, ESRRB, ETV7, EXOG, EXOSC2, EXTL3, FAM131B, FFAR3, FKRP, FNDC8, FOXB1,
FOXD3, FOXN1, FXN, GABPB1-IT1, GABRR1, GGA3, GIPR, GJA5, GNRH2, GP5, GPR135, GPR25, GPR32, GTF2E2, GUCY1A2, GUCY1B2, H2AC15, H2AP, H3-3B, H4C1, HAND2, HCG26, HCRT, HCRTR1, HMGB1,
HNRNPC, HOXA11, HOXD11, HRH3, HUNK, IL17A, IL23A, ILF3, INVS, IST1, JPH2, KCNJ12, KCNJ8, KDM4D, KIF18A, KIF24, KLF12, KLHL18, KLHL20, KRT19P2, KSR1, LAG3, LAMA1, LBX1, LINC01565,
LINS1, LSAMP, LTA, LTB4R2, LZTS1, MAGOH2P, MBL1P, MBNL3, MCFD2, MED27, MED6, MEOX2, MKRN3, MLL4, MMP25, MRM1, MRPL35, MRPS11, MSRB1, MTNAP1, MTRF1L, MYEF2, NADK, NAGLU, NCLN,
NCS1, NDUFAF5, NDUFS3, NKX2-5, NKX6-1, NOP56, NPAS1, NPRL3, NRBP1, NRF1, NSL1, NUDT7, NUFIP1, NUP160, NUP88, OGFR, OR2J3, OR7E24, ORC5, P2RY1, PADI4, PCSK5, PDCD5, PDIA6, PDLIM7,
PDPR, PEX26, PGM5, PHC3, PITX3, PKNOX2, PLA2G3, PLEKHH3, POLR1F, POU2F2, PPY2P, PRKAA1, PRKAA2, PRKN, PRO2964, PSEN2, PSG1, PSMB1, PSMB5, PSMB7, PSMC2, PSMD6, QTRT1, RASAL2, RBL1,
RBM26, RBM34, REEP5, RENBP, RINT1, RMDN3, RNF14, RPH3A, RPL5, RPS13, RPS14, RPS19, RPS21, RPS27, RPSA, RRP15, RS1, RSRC1, RTCA, RTEL1, RTN4, SBNO1, SCGB1D1, SEC14L3, SEMA3F,
SENP3, SENP5, SETD2, SETD4, SHANK1, SIGLEC8, SIX5, SKA1, SLC14A2, SLC23A2, SLC33A1, SLC45A2, SLC66A1, SMAD6, SMC1A, SNRPA1, SOCS6, SOX15, SPART, SQSTM1, SSTR1, SSX7, ST8SIA2, STAG3L4, STEAP1,
STMN3, TAAR3P, TAF1A, TAP2, TBX4, TBX6, THPO, THRA, THTPA, TIMELESS, TIMM17A, TMED7, TMEM115, TMEM132A, TMEM208, TOMM40, TPSD1, TRAF2, TRAV8-3, TRBC2, TRBV10-2, TRD, TRIM25, TSPAN2, TUBGCP5,
TUT4, UBE3A, UNC93A, USB1, USP22, VAC14, VPS53, WIF1, WNT8B, XRCC6, YOD1, YTHDC2, YY2, ZBP1, ZC3H15, ZFX, ZKSCAN5, ZNF174, ZNF197, ZNF208, ZNF442, ZNF484, ZNF613, ZNF639, ZSCAN2

Gene set: GPR65 knockdown 96h HA1E
